# Belumosudil_NCI-H2122

Organism: Homo sapiens
Source: Harmonizome dataset Tahoe Therapeutics Tahoe 100M Perturbation Atlas
Set type: drug perturbation
Association: gene-drug perturbation associations by differential expression of gene following drug perturbation
Measurement: gene expression by RNA-seq

Belumosudil perturbation in NCI-H2122 cell line (Tahoe Therapeutics)

Increased expression (100):
- VIM (vimentin)
- PTMA (prothymosin alpha)
- FMNL2 (formin like 2)
- HSP90AB1 (heat shock protein 90 alpha family class B member 1)
- NPM1 (nucleophosmin 1)
- PDE10A (phosphodiesterase 10A)
- RNF19A (ring finger protein 19A, RBR E3 ubiquitin protein ligase)
- TPT1 (tumor protein, translationally-controlled 1)
- MT2A (metallothionein 2A)
- UACA (uveal autoantigen with coiled-coil domains and ankyrin repeats)
- KMT2E (lysine methyltransferase 2E (inactive))
- CENPF (centromere protein F)
- ANKRD11 (ankyrin repeat domain 11)
- SERPINE2 (serpin family E member 2)
- FAT1 (FAT atypical cadherin 1)
- KCNMA1 (potassium calcium-activated channel subfamily M alpha 1)
- TRIO (trio Rho guanine nucleotide exchange factor)
- DLG1 (discs large MAGUK scaffold protein 1)
- GNPDA1 (glucosamine-6-phosphate deaminase 1)
- DCBLD2 (discoidin, CUB and LCCL domain containing 2)
- KMT2C (lysine methyltransferase 2C)
- SMAD3 (SMAD family member 3)
- HIVEP2 (HIVEP zinc finger 2)
- BIRC6 (baculoviral IAP repeat containing 6)
- NUCKS1 (nuclear casein kinase and cyclin dependent kinase substrate 1)
- MARCHF6 (membrane associated ring-CH-type finger 6)
- EGFR (epidermal growth factor receptor)
- HNRNPA2B1 (heterogeneous nuclear ribonucleoprotein A2/B1)
- RPS16 (ribosomal protein S16)
- ERC2 (ELKS/RAB6-interacting/CAST family member 2)
- RASSF8 (Ras association domain family member 8)
- RASA2 (RAS p21 protein activator 2)
- IFIH1 (interferon induced with helicase C domain 1)
- HMGA2 (high mobility group AT-hook 2)
- MYOF (myoferlin)
- MYH9 (myosin heavy chain 9)
- PTK2 (protein tyrosine kinase 2)
- HSP90AA1 (heat shock protein 90 alpha family class A member 1)
- FAM13A (family with sequence similarity 13 member A)
- TMEM123 (transmembrane protein 123)
- RBM6 (RNA binding motif protein 6)
- CTNNA1 (catenin alpha 1)
- CRIM1 (cysteine rich transmembrane BMP regulator 1)
- RPL11 (ribosomal protein L11)
- SCAF11 (SR-related CTD associated factor 11)
- SERPINE1 (serpin family E member 1)
- MKLN1 (muskelin 1)
- RIOK3 (RIO kinase 3)
- ECPAS (Ecm29 proteasome adaptor and scaffold)
- NKTR (natural killer cell triggering receptor)
- RPS25 (ribosomal protein S25)
- BCLAF1 (BCL2 associated transcription factor 1)
- CCND1 (cyclin D1)
- RPL8 (ribosomal protein L8)
- CUL3 (cullin 3)
- COG5 (component of oligomeric golgi complex 5)
- SMG1 (SMG1 nonsense mediated mRNA decay associated PI3K related kinase)
- PRRC2C (proline rich coiled-coil 2C)
- KIRREL1 (kirre like nephrin family adhesion molecule 1)
- CDC27 (cell division cycle 27)
- RPS27 (ribosomal protein S27)
- ATF4 (activating transcription factor 4)
- NFAT5 (nuclear factor of activated T cells 5)
- PTGES3 (prostaglandin E synthase 3)
- YME1L1 (YME1 like 1 ATPase)
- FN1 (fibronectin 1)
- ZC3H15 (zinc finger CCCH-type containing 15)
- RPL17-C18orf32 (RPL17-C18orf32 readthrough)
- PGK1 (phosphoglycerate kinase 1)
- MACF1 (microtubule actin crosslinking factor 1)
- KCMF1 (potassium channel modulatory factor 1)
- ZFAND3 (zinc finger AN1-type containing 3)
- NCOA3 (nuclear receptor coactivator 3)
- RPL32 (ribosomal protein L32)
- PTPN14 (protein tyrosine phosphatase non-receptor type 14)
- NACA (nascent polypeptide associated complex subunit alpha)
- SRSF4 (serine and arginine rich splicing factor 4)
- S100A6 (S100 calcium binding protein A6)
- RPL7A (ribosomal protein L7a)
- RPL9 (ribosomal protein L9)
- ARID4B (AT-rich interaction domain 4B)
- RO60 (Ro60, Y RNA binding protein)
- ACSL3 (acyl-CoA synthetase long chain family member 3)
- CTBP2 (C-terminal binding protein 2)
- OSBPL10 (oxysterol binding protein like 10)
- YTHDC1 (YTH N6-methyladenosine RNA binding protein C1)
- EIF4B (eukaryotic translation initiation factor 4B)
- DDX17 (DEAD-box helicase 17)
- TRA2B (transformer 2 beta homolog)
- KHDRBS1 (KH RNA binding domain containing, signal transduction associated 1)
- PRPF40A (pre-mRNA processing factor 40A)
- TMF1 (TATA element modulatory factor 1)
- MBNL2 (muscleblind like splicing regulator 2)
- PDGFC (platelet derived growth factor C)
- RPS17 (ribosomal protein S17)
- CCNL1 (cyclin L1)
- HNRNPA1 (heterogeneous nuclear ribonucleoprotein A1)
- WDR43 (WD repeat domain 43)
- MRTFA (myocardin related transcription factor A)
- AKT3 (AKT serine/threonine kinase 3)

Decreased expression (100):
MYO1E LAMB3 MAST4 IGF2 MDM2 PLOD2 SMURF1 TJP1 ATOSA MXD1 EXT1 NR3C1 SIPA1L1 MAP3K20 IGFBP3 ELL2 MACC1 MED13L RSAD2 RERE MCTP1 MAML2 DOCK4 IFIT3 LOC112694756
EGR1 KYNU NDRG1 TNFAIP8 SEMA3C IFIT2 APBB2 ABCA1 CLMP BAZ2B TCF7L2 BTG1 TMEM87A GAPDH AKAP13 CEMIP ABI1 UBA6 TM4SF1 MMP1 FBXO11 FOXP1 FMN1 PALM2AKAP2 GLS2
F3 SF3B1 DDX60 PHLDB2 SLC24A3 USP3 PEG10 KIF13B KRT17 IER3 SEC31A MGAT5 GPATCH2L NF1 ADGRB3 EPS8 RUNX1 CA12 C1D FTL SYNE2 ATP2C2 ETNK1 CAPZA1 TTC17
ARHGEF12 SOS2 SLC16A3 ETS2 ZBTB43 NKD1 FAF1 TFPI S100A10 UBC PDLIM5 LSAMP WASF2 OFD1 ASH1L SH3D19 KHDC4 TUFT1 CSTB ANXA1 AP1G1 RALGAPA2 CCDC91 SLC12A6 EHBP1
